Set: nomifensine-5863
Species: Homo sapiens
Database: Harmonizome dataset CMAP Signatures of Differentially Expressed Genes for Small Molecules
Set type: small molecule perturbation
Association: gene-small molecule associations by differential expression of gene following small molecule perturbation
Measurement: gene expression by microarray

Increased expression (98):
DGCR5, HEXIM1, CACTIN, GCNT4, WDFY3, STON1, DBF4B, UBE4B, MFAP3L, ABCB6, XPNPEP1, PRR3, IGHM, PTPRE, CLCN4, LMF2, SCIN, CHI3L1, PPARD, ADCY9, RAPGEF2, CNNM1, ZFP36L1, CHST11, CDH8,
NEUROD4, NOP14-AS1, COBL, IGHMBP2, MBTPS1, TBCCD1, RBFOX1, LAMB4, RPP25, CYP2A6, PACC1, MST1, BMP7, HRK, CD70, SETX, CST1, WEE1, MAP2K5, CITED2, PRKACA, ADGB, HSD17B14, ITGB8, POU4F2,
FXR2, FLT4, VAMP2, GLI2, GPC3, IFI35, PDLIM7, RBM19, CSPP1, TIAM2, USP5, SAMD9, NPAS3, TMT1A, HCFC1R1, NR2F2, GJB3, APOBEC2, MXD3, GPR37, BTBD7, DPY19L1P1, LMAN1, TAS2R10, NDUFAF7,
EXPH5, CACNA1G, XIST, B3GNT2, EPHA5, KRIT1, LRRK1, STMN1, BAIAP2, CCNJL, KDM5C, CEMIP, FYB1, ADAMTS5, PER3, PTGIS, LIPG, PASK, BIN1, MYO1F, PHF8, ESR1, NEBL

Decreased expression (96):
FAM131A PCSK7 XAB2 IFT81 FANCC EFNA3 EDC3 AXIN1 H2AC13 WDR76 EOLA2 NDP CERT1 RNF122 FAAP100 DLL3 UBL4A SCAMP5 LPAR3 CCNA1 NALF1 ERMAP PECR ZNF350 CIAO3
EXTL3 NRSN2 PMCHL1 CHMP6 PRKCD FBXL15 TXLNG NPFFR1 ADGRG2 LYPD3 GATC RAB3IL1 PXMP4 NHEJ1 CEP85 AMT FAM50B PRMT7 TAOK1 SUZ12P1 H1-4 HOXC10 HOXA7 MRNIP GNA13
PLAC1 PRSS22 ABHD4 LMBR1L CRADD SIRT2 KCNMB3 PDK4 SPATA2L TCN1 PLEKHA2 CNTNAP3B H1-3 OTUD3 BLMH CDH7 PSMB8 ZNF675 BAG4 DDX6 FBRS PLAC8 CHAC1 SLC41A3 H3C8
POLR2J2 IPO13 F8 SLC39A1 LAMB2 TBC1D19 LRIG2 MAST3 USP6 LRRC15 ODF2 OSGEPL1 RHBDF1 ALPK1 TSEN34 TRMU PALB2 MVP PDIA3 TRMT2A FAAP24
